# NEU1

Organism: Homo sapiens
Source: CM4AI KOLF21J CRISPRi Gene Perturbation Atlas, Harmonizome

Up-regulated genes (286):
SIRPB1, MDN1, SPATA4, C18orf54, SAMD9, CLDN2, CAMKMT, SHBG, EXPH5, TCP11, DMP1, CIITA, BFSP2, FAM186A, ATP1B1, PHOX2A, SP5, BATF, CRX, IGSF5, HCST, ZC2HC1B, MAP3K7CL, YIPF2, LOC124906892,
UPK3A, CAGE1, CATIP, CCDC27, CCR3, LRRC10B, OR6B1, RHOT2, TBX5, MYOC, DCAF4L1, TREML1, DNAJC17, SLC7A4, GFRA4, EFCAB3, BHLHA9, GYS2, YARS2, SHROOM3, HAAO, ANKRD30B, NR5A1, MUC1, ZNF16,
FBXO48, RNF113B, ZNF257, OR9A4, PTGS1, KCNA1, NCF1, AVPR1A, PTGFR, CTRL, TGM4, ANAPC1, NPIPA6, TRNP1, VTN, POMC, OR4D9, CDHR4, ZNF480, ETDA, GRAP2, NANOS3, ISX, DCAF12L2, PRB1,
EDN3, SLC25A45, PHGR1, SLC2A5, CAMK2A, PLPBP, C5AR2, ASIC2, TNFRSF25, CDH23, XCL1, LSAMP, HSPA1L, FGF21, VAV1, EPGN, SKOR2, ABCA10, APP, DNASE1L1, UTS2, H4C12, HP, PDCD1, MRC1,
GAD2, RNASE7, ZNF511, ABCG5, SIGMAR1, TAX1BP1, S100A1, ADGRF5, LRRC71, TMEM238L, DDX23, TDG, ECEL1, CLEC18A, TPPP3, CLXN, CCDC42, TTC24, PELO, WNT7A, TBC1D28, XKR3, SOWAHB, MSX2, LYZL1,
MS4A6E, ERICH3, TPPP2, ITGB7, PPY, MAPKAP1, DTNA, RGPD3, KCNT1, DIPK1C, GH2, DUOXA1, CD177, H1-8, NR1H3, MED9, GARIN4, PTH2R, SP7, GLP2R, KCNIP4, KCNK15, DNAI3, HMGB4, ZC3H12D,
CFAP47, FAM135A, JOSD1, ENTHD1, SERPINB3, CLDN16, HTR1B, FBXL18, ELL2, C13orf46, LGALS2, DYNAP, MAP2K6, HSH2D, PPFIA2, DUSP6, PLA2G4E, GALNT11, PAX6, CDH22, GADD45A, COL10A1, QRFP, TMIGD1, CA9,
TRIM74, PATE2, GNLY, RNASE6, TAS2R46, DOK2, HBZ, GARIN6, FOXC2, KLK4, EPPIN, DUOX2, SLC7A9, C9orf57, C20orf204, PFKFB3, MYH14, CHRNA2, CCL15, LRIT3, SMDT1, LARS1, CFAP206, TBATA, TMPRSS15,
FNDC3A, SPRR2B, CEMIP2, METTL4, GAD1, HNRNPC, PF4V1, SLC22A11, SLC5A7, IL26, KLKB1, RASA3, GPATCH2, ARHGAP5, NEUROD2, VWA3B, PRSS22, CELA1, ECM1, SLC32A1, PAIP1, MUC20, TMPRSS3, A4GNT, GP5,
ZNF302, PRSS57, LCN9, TBR1, FAM180A, SBK3, CD93, OR52E4, SOX30, BCAT2, ABCB11, TMPRSS13, TRIM31, ANXA10, KRT86, HFE, TMEM202, FOXD1, FGF4, OLFM4, TSHZ1, DBX2, IL1B, DHX32, TBPL2,
TMED5, MAGEC3, RASL10A, FSHR, NRSN1, NHLRC1, TYR, FABP12, USF1, NUP58, C8B, KLLN, PDILT, PDLIM5, ZAR1, DAW1, GAGE10, HMGCLL1, TAS2R13, PCDHGA2, ETV3L, GIPC3, FOXA1, CH25H, ERBB3,
EXD3, S100A9, CDIN1, SLFN11, LRRC56, VIT, NPIPB12, DEFB136, TBXAS1, GFY, MRGPRX2
